Organism: Homo sapiens
Source: Enrichr library LINCS L1000 Chem Pert Consensus Sigs
Set type: genes differentially expressed after treatment with a drug or compound
Resource: https://maayanlab.cloud/sigcom-lincs/#/Download

Up-regulated or higher (243):
AAMDC, ABCA3, ABCC3, ABCC4, ABHD17A, ACLY, ACOX2, ACSF2, ACTA2, ADAMTS1, ADD3, ADIRF, AGR2, AK4, AKR1B10, AKR1C1, AKR1C2, AKR1C3, AKR7A2, ALDH3A1, ALDH4A1, ALDH5A1, ALDOC, ANO10, ANXA4,
ANXA6, APLP1, AQP1, AQP3, ARL6IP5, ARPC5, ASB13, ATP1A1, BAMBI, BDH2, BNIP3, BNIP3L, BPHL, BSG, CACNA2D2, CAPZB, CARHSP1, CARMIL1, CCNE2, CD9, CDC42, CDH1, CDH3, CEACAM6, CETN2,
CKB, CLDN8, CLU, COG5, COG7, CRIP2, CST7, CSTB, CX3CR1, CXADR, CXCL13, CYB5A, DALRD3, DCUN1D4, DDAH2, DEFB1, DEGS1, DEPP1, DHCR24, DHRS1, DMAC2L, DNAJC12, DSP, DSTN, DYNC1I2,
E2F2, EAF2, EFHD1, EMP2, ENO2, EPHX1, ERBB3, ERGIC3, ERMP1, ETFB, FAM162A, FGFR3, FGFR4, FGG, FOXC1, FTO, FUCA1, GATA3, GLO1, GOLGA7, GPC3, GPI, GPRC5A, GPX4, GSTM3,
HACD3, HEBP1, HILPDA, HMGCS1, HOPX, HSD17B8, IARS2, ID1, ID3, ID4, IDI1, IFI27, IFI6, IFNGR1, IGSF3, IL2RG, INA, ITGAV, JAG1, JCHAIN, JUP, KRT7, LAMB2, LBH, LEPR,
LGALS3, LIMCH1, LITAF, LPCAT1, LSS, LTBP1, MAB21L1, MAGT1, MAP1B, MATN2, MDH1, MGP, MGST3, MLF1, MMD, MOAP1, MSMO1, MXI1, MXRA7, MYH10, MYLK, NDRG1, NDRG3, NDUFA7, NDUFV1,
NEBL, NEFH, NEU1, NFIB, NIPSNAP1, NQO1, NQO2, NR2F1, NRN1, NVL, P4HA1, PADI2, PCCB, PCNA, PCYOX1, PCYOX1L, PDIA3, PDZK1IP1, PEG10, PFKL, PGAM1, PGM1, PHF20, PI3, PIK3C2B,
PIP, PKM, PLIN3, PLS3, POLR2L, PON2, PRCP, PXMP2, RAB5B, RBBP4, REEP5, RHOB, RHOC, RMND1, RNF5, RPN2, RPS6KA1, RTN3, S100A7, SCGB2A2, SCNN1A, SDC4, SERPINB6, SERPINI1, SLC12A2,
SLC17A5, SLC1A1, SLC25A4, SLC2A3, SLPI, SMAD6, SNAP25, SORD, SPAG4, STK38, STMN2, STN1, SYBU, SYNGR2, SYT1, SYT11, TCTN3, TECR, TM4SF1, TM7SF2, TMEM106C, TMEM14A, TMEM41B, TMEM50B, TNFSF10,
TOX3, TSPAN13, TSPAN31, TUBB2A, TUBB2B, TUBB6, TXNDC9, TXNIP, TYRP1, UBL5, UCHL1, UNC13B, UROS, VLDLR, WDTC1, WFDC2, XPNPEP1, YPEL5

Down-regulated or lower (246):
ACTC1, ADRM1, AEBP1, ANKRD10, ANPEP, ANXA3, ASNS, ATF1, ATF4, AURKA, AXL, BAZ1A, BRD4, CA2, CAVIN3, CBFA2T3, CBX6, CCDC86, CCL2, CCL8, CCR1, CD163, CD36, CD40, CDC25B,
CEBPB, CHIC2, CHORDC1, CHST2, CILP, CKS2, CLEC2B, COL15A1, COL16A1, COTL1, CREB1, CRKL, CST1, CTSL, CXCL10, CXCL9, DBF4, DCLK1, DDX10, DDX18, DDX21, DDX39A, DEFA5, DKC1, DKK1,
DLC1, DNAJC2, DNMBP, DPH2, DSE, DUSP4, EFHD2, EGR2, EGR3, EIF1B, EIF5, ESRP1, ETS2, F13A1, FAM3C, FBN2, FBXL14, FCER1G, FHL2, FMOD, FNDC3A, FOSL1, FOXM1, FZD10, G0S2,
GABRP, GAD1, GEM, GNA14, GNAS, GREB1, GSTA1, GTF3A, HLA-DQA1, HMGA1, HNRNPA2B1, HNRNPH3, HNRNPM, HOXB2, HSPA9, HSPE1, HSPH1, IFI16, IFITM3, IFRD1, IGF1, IL10RA, ING3, INHBA, IPO5,
IRAK1, IRF8, IRS1, ITGA6, KANK1, KCMF1, KDM5D, KDM7A, KIF5B, KLF4, KLK11, KRT23, LAMP5, LCK, LEF1, LHFPL2, LMO4, LRIG1, LSM5, LTF, LY6E, LYZ, MAGEA12, MAGEA3, MAGEA6,
MAPK6, MFHAS1, MGLL, MICALL1, MS4A4A, MS4A6A, MSX1, MT1E, MT1F, MT1G, MT1H, MYC, MYD88, NAA16, NES, NFATC3, NID1, NKX3-1, NOAZFP, NOP16, NOP2, NOTCH1, NPTX2, NT5E, NUP50,
OAS2, ODC1, OLFML3, P3H2, PCF11, PDZRN3, PFDN2, PHLDA1, PLA2G2A, PLA2G7, PLAC8, PLCL2, PLEKHA5, PLPP3, PLXNC1, PNISR, POLE2, POLR3E, POSTN, PPP1R15A, PPP4R3A, PROM1, PRPF3, PRRC2C, PSAT1,
PSRC1, PTPRE, RBM26, RELB, REV3L, RGCC, RHOBTB3, RNASE6, RND3, RNF130, RNF138, RNF6, RPF1, RPP38, RPS4Y1, RRS1, RSRC2, RUBCNL, RUNX1, SCAF4, SELL, SERPINB2, SETD5, SH2B3, SHMT2,
SIRT1, SLC1A3, SLC30A1, SLC38A1, SLC3A2, SLC43A3, SLC7A1, SLC7A5, SLCO4A1, SLTM, SMCHD1, SMTN, SNAI2, SPATS2L, SPHK1, SPOCK1, SPRY2, SPRY4, SRSF7, SSX1, STAP2, STX1A, SUV39H1, TAF9, TBC1D1,
TFF1, TGFBI, TLE4, TMEM158, TMEM176B, TMEM70, TMSB15A, TPBG, TRIB1, TRIB3, TRIP6, TSPYL5, UBP1, USP7, WDR74, WTAP, XYLT1, ZCCHC2, ZEB1, ZHX2, ZNF106

Set: PF-573228
